# TSSK6

Organism: Homo sapiens
Source: Enrichr library LINCS L1000 CRISPR KO Consensus Sigs
Set type: genes differentially expressed after knockdown, knockout, mutation or overexpression of the named gene
Resource: https://maayanlab.cloud/sigcom-lincs/#/Download

Up-regulated or higher (245):
LMO3 ABCG2 ZW10 EIF5A PPA1 LAMP5 F13A1 ATRN RIN2 SMAD3 PRSS21 FXYD3 MMP11 MAGEA6 ENO1 PDGFC ITGB4 LRRC17 APOBEC3G BANK1 IBSP AGR2 BIRC2 CD69 PFDN5
REEP5 PCBP2 CD9 CD40 RHOB SSR3 VCAM1 GSTO1 ATP9A NNMT ADCY1 GRB7 COL11A1 CADM1 PLAAT3 DSTN SLC14A1 ITGAE NXN KRT18 DNAJC15 SPHK1 SIRT3 LTF PGD
GZMB ZNF395 AKR1C3 DKK1 KRT23 NTS TFAP2C CCL18 YTHDF1 IL17RB BLVRB PUS3 TKTL1 VDAC1 ZBED2 SNAP25 SPINT2 SAT1 RGS10 TSKU CXADR SERPINE2 STT3A MAGEA3 KYNU
SLC16A4 CYBRD1 KRT19 SI CDH1 GRIA2 AMIGO2 ZNF652 GALNT14 S100A10 HTRA1 NTRK2 PLPPR1 COBLL1 ACP5 SCGB1D2 MNAT1 TKT RAB40B MMP7 ACP1 IFI6 CHEK1 MAP4K4 NCAN
DOCK4 NRGN CHST1 ATG3 CAMK2N1 TYMS AP1S1 DNAJC1 S100A9 FN1 TIMM8B S100A8 ARPC4 GRB14 MCM6 NUSAP1 NLRP2 EIF3H CST1 BLNK MANF MEST POLR2L COG7 DNAJA3
TMPRSS3 HNRNPL LAPTM4B CRIP2 EEF1A2 ERGIC3 PRAME FXYD2 KRT8 DUSP3 CASP2 SLC27A2 ST18 SUGCT CYBB SERPINA1 FOXG1 MMD TNFRSF12A SCGB2A1 AQP4 VAMP8 MAP7 DNAJC6 NPY1R
FKBP4 YAP1 COMMD3 DSP LDOC1 SH3YL1 PLAU COX7A2L BAX TIMM9 FEZ1 TRPS1 LAMA5 CRIP1 ICAM4 PSMA6 SMYD3 MKKS AKR1C1 NPR3 ITM2C LY6E ID3 MICAL2 SMYD2
SHC1 B3GALNT1 KRT81 FEZ2 PREB GALNT3 RBBP4 RNASE1 CPA3 SCRG1 KRT7 DEPTOR FAM162A ZFP36L2 EIF3I MGST3 PAPSS1 EFHD1 PMP22 PLA2G4A GJA1 ARNT2 PTPN3 CHN2 MEF2C
EVI2A SMAD6 PWP1 CCR2 PCNA DDOST GPRC5A DRC9 ADK RAB4A JCHAIN COL10A1 SRGN RRM2 MCUR1 RAB31 CPB1 GABRP TPM2 AGTR1 MKNK1 RNASE6 ADH5 CDC42 EIF2S3
CORO1C IGFBP4 FGFR3 SOX9 BMPR1B TM4SF20 UPK1B KRT17 SPR NUTF2 AKR1C2 IMPDH2 AKR7A2 AXL GPI OSTF1 HPGD ADAMTS1 EPCAM GFAP

Down-regulated or lower (244):
GCH1, DSG1, ALDH2, TMEM45A, AKR1B1, MOAP1, HNRNPK, TSC22D2, MEOX2, LCN2, DSC1, PTK2, ABLIM1, FHOD3, DEFB4A, SMAD4, ITGB2, DPT, ANKS1A, ZNF318, FZD6, PDZD2, MTF2, AKAP8, LAMA4,
USP13, KRT2, KANK1, GAL, AKAP12, BAG3, CHD7, ATP10B, AZGP1, SLC35D1, CAVIN3, GAS1, CHD9, RUFY3, CDH2, SYNE1, THBS4, GNAQ, ENOPH1, ECT2, AIM2, GPATCH8, QSOX1, ISL1, BNC2,
MMP3, TFF3, ZNF91, RARRES2, ARGLU1, PPP2R5E, TMEM176B, DNAJB6, ACKR1, YWHAB, PEG10, PRKDC, CELF2, PCP4, FGF13, TNS1, DLG1, FOXO1, SERPINB3, BPIFA1, IL6ST, KLK11, TMEM255A, CD164, RGS5,
NAV2, SLC43A3, C1S, ASCL1, TCN1, CALCA, ARMCX1, PDZK1IP1, DSC3, RELN, TFPI2, PTPRZ1, LPP, PTGS2, ALDH1A2, ST3GAL6, CRISPLD2, ITIH5, MED1, BTG2, STK26, PTPRE, PTN, ADAMTSL3, LGALS3BP,
FMO2, WFDC2, IL6, GPR137B, WDFY3, G0S2, LPL, KLK12, SMAD1, IL36G, TUBA4A, LSM5, PNMA2, POSTN, CHRDL1, PHLDA1, KIF14, SLC19A2, CRYBG3, SFRP1, ZFP36L1, DLK1, PXDN, SASH1, TYRP1,
PKP1, PRKAR2B, RNPS1, ACSL1, DBN1, PDZD8, FGL2, MME, TSPYL5, SLC38A1, SVIL, PGAP1, KLHDC10, CTSG, ITM2A, ALDH1A3, SCG5, HNRNPA3, LOX, PDGFRL, PHYH, HACD3, FLG, TAC1, CDO1,
STC1, KLK13, LY6D, IFI16, EPB41L3, GPX3, THBD, CPE, ACTC1, CD36, HIPK1, C1R, FBXL5, MFAP4, PTGER3, ATP1A1, HSPB8, CXCL14, IRS2, SCG2, FABP4, CCL20, ME2, KPNB1, LAMA2,
CALML3, NOVA1, PHACTR2, SPON2, KRT1, AOX1, SLC39A6, TP63, FLNC, TENT5A, IL32, SCD, STK10, ZBTB18, PHLPP1, ITGA6, CXCL12, F3, ETS2, MACF1, HLX, TUBB2B, SERPINB4, CD81, SMPDL3A,
TMCC1, RET, CXCL1, SPRY1, ANK2, SPRY2, WWTR1, SPRY4, SLC7A1, GATM, CD55, PPP2R3A, KRT14, ADGRL2, CA2, DCHS1, RPIA, GAREM1, TMEM176A, NSG1, CRABP2, BCAT1, ABCA1, SMS, RAB21,
MKNK2, IL13RA1, AHNAK2, UCP2, COL3A1, HSPA2, PLSCR4, NES, EDNRB, CHST2, WNT4, COL15A1, RAB2A, MPDZ, SUCO, TTC39A, PLXDC1, NOX4, ADAM10
